Gene list: theobromine-6613
Species: Homo sapiens
Database: Harmonizome dataset CMAP Signatures of Differentially Expressed Genes for Small Molecules
Set type: small molecule perturbation
Association: gene-small molecule associations by differential expression of gene following small molecule perturbation
Measurement: gene expression by microarray

Increased expression (99):
SIRT4 CHRDL1 HNRNPA3P1 ADAMTS13 ESRRG ZC3H7B ATP10A ZER1 CRYBG2 PAPOLG DPY19L1P1 KCNAB1 STS NRTN BAZ1B FLI1 MMP7 PENK ACTG2 BMP2 REEP2 CDK6 NOVA2 FGFR2 ADRA2C
KIFC3 HIRA PITX1 NPY6RP SPATS2L COL17A1 POU2F2 MTCL2 ARHGAP33 PTPN21 NR2E3 C8A CHRNB2 SLC9A7 TNIK PTPRB LLGL1 DVL2 PIP5K1A ANP32A-IT1 CTNNA3 ANGPTL2 OSBPL10 TNKS2 PCDH9
HFE MOCS3 ICAM1 STK24 RAB31 SPSB3 STAB1 SLC17A7 PRDM1 RGS4 TADA3 PSD4 CST4 AHSP TSPAN7 SPTBN1 DOCK5 ARHGEF11 CALHM2 HMOX1 ARHGAP44 TMT1A GALNT14 OSGIN1 KLHL25
SAMD4A RAD23B SMG7 KIAA0040 RPL35A THOC5 ASB1 VPS50 RHBDD3 RASAL2 SLC11A1 ESR1 KANSL1L ZNF24 FAM50B TENT5C RNF122 VN1R1 EMC3 EML2 CACNB1 IL24 SLC2A1 FOXO4

Decreased expression (95):
- ABCB8 (ATP binding cassette subfamily B member 8)
- ACADS (acyl-CoA dehydrogenase short chain)
- ADTRP (androgen dependent TFPI regulating protein)
- ARHGEF16 (Rho guanine nucleotide exchange factor 16)
- ARID3B (AT-rich interaction domain 3B)
- ARMCX2 (armadillo repeat containing X-linked 2)
- C1orf105 (chromosome 1 open reading frame 105)
- CBX4 (chromobox 4)
- CCDC85C (coiled-coil domain containing 85C)
- CCT6B (chaperonin containing TCP1 subunit 6B)
- CENPO (centromere protein O)
- CIDEC (cell death inducing DFFA like effector c)
- CLEC16A (C-type lectin domain containing 16A)
- CNN2 (calponin 2)
- CSF1R (colony stimulating factor 1 receptor)
- CTSD (cathepsin D)
- CYP2J2 (cytochrome P450 family 2 subfamily J member 2)
- CYP2R1 (cytochrome P450 family 2 subfamily R member 1)
- DBNDD1 (dysbindin domain containing 1)
- DBR1 (debranching RNA lariats 1)
- DLK2 (delta like non-canonical Notch ligand 2)
- DNAH17 (dynein axonemal heavy chain 17)
- ERCC4 (ERCC excision repair 4, endonuclease catalytic subunit)
- ERMAP (erythroblast membrane associated protein (Scianna blood group))
- ERN2 (endoplasmic reticulum to nucleus signaling 2)
- FAM120C (family with sequence similarity 120 member C)
- FAM222B (family with sequence similarity 222 member B)
- FBXO40 (F-box protein 40)
- FSTL3 (follistatin like 3)
- GABRR2 (gamma-aminobutyric acid type A receptor subunit rho2)
- GALK1 (galactokinase 1)
- GAMT (guanidinoacetate N-methyltransferase)
- GRAMD1C (GRAM domain containing 1C)
- GTPBP2 (GTP binding protein 2)
- H1-3 (H1.3 linker histone, cluster member)
- H2BC15 (H2B clustered histone 15)
- HDAC11 (histone deacetylase 11)
- HDAC7 (histone deacetylase 7)
- HINFP (histone H4 transcription factor)
- HOXA4 (homeobox A4)
- HSD17B14 (hydroxysteroid 17-beta dehydrogenase 14)
- IL12B (interleukin 12B)
- IQCC (IQ motif containing C)
- IQSEC2 (IQ motif and Sec7 domain ArfGEF 2)
- ITGB2 (integrin subunit beta 2)
- ITPKC (inositol-trisphosphate 3-kinase C)
- JCAD (junctional cadherin 5 associated)
- KIAA0319L (KIAA0319 like)
- KLHL26 (kelch like family member 26)
- LAX1 (lymphocyte transmembrane adaptor 1)
- LSR (lipolysis stimulated lipoprotein receptor)
- MBL1P (mannose binding lectin 1, pseudogene)
- MCC (MCC regulator of Wnt signaling pathway)
- ME3 (malic enzyme 3)
- MFGE8 (milk fat globule EGF and factor V/VIII domain containing)
- MYO1F (myosin IF)
- NABP1 (nucleic acid binding protein 1)
- NPFFR1 (neuropeptide FF receptor 1)
- NUP62CL (nucleoporin 62 C-terminal like)
- PDE6B (phosphodiesterase 6B)
- PICK1 (protein interacting with PRKCA 1)
- PLCG2 (phospholipase C gamma 2)
- PLEKHB1 (pleckstrin homology domain containing B1)
- PLEKHO1 (pleckstrin homology domain containing O1)
- PPP2R3B (protein phosphatase 2 regulatory subunit B''beta)
- PTPRE (protein tyrosine phosphatase receptor type E)
- RNF31 (ring finger protein 31)
- RPGRIP1L (RPGRIP1 like)
- S100A3 (S100 calcium binding protein A3)
- SAYSD1 (SAYSVFN motif domain containing 1)
- SLC14A1 (solute carrier family 14 member 1 (Kidd blood group))
- SLC29A2 (solute carrier family 29 member 2)
- SLC39A7 (solute carrier family 39 member 7)
- SPACA9 (sperm acrosome associated 9)
- SPRYD7 (SPRY domain containing 7)
- ST6GALNAC2 (ST6 N-acetylgalactosaminide alpha-2,6-sialyltransferase 2)
- STAG3L4 (STAG3 cohesin complex component like 4 (pseudogene))
- TBC1D17 (TBC1 domain family member 17)
- TINAGL1 (tubulointerstitial nephritis antigen like 1)
- TMEM212 (transmembrane protein 212)
- TOLLIP (toll interacting protein)
- TPCN1 (two pore segment channel 1)
- TRMT9B (tRNA methyltransferase 9B (putative))
- TRPC5 (transient receptor potential cation channel subfamily C member 5)
- TTN (titin)
- TUBB2B (tubulin beta 2B class IIb)
- TXLNG (taxilin gamma)
- USB1 (U6 snRNA biogenesis phosphodiesterase 1)
- USP18 (ubiquitin specific peptidase 18)
- WDR62 (WD repeat domain 62)
- ZBTB22 (zinc finger and BTB domain containing 22)
- ZNF137P (zinc finger protein 137, pseudogene)
- ZNF37BP (zinc finger protein 37B, pseudogene)
- ZNF711 (ZFX family zinc finger ZNF711)
- ZNF747 (zinc finger protein 747)
